Set: Sulfisoxazole_CHP-212
Species: Homo sapiens
Database: Harmonizome dataset Tahoe Therapeutics Tahoe 100M Perturbation Atlas
Description: Sulfisoxazole perturbation in CHP-212 cell line (Tahoe Therapeutics)
Set type: drug perturbation
Association: gene-drug perturbation associations by differential expression of gene following drug perturbation
Measurement: gene expression by RNA-seq

Increased expression (100):
VCL FMN1 PTPRD TLE4 PSD3 AKAP12 LGR5 MYCN ZSWIM6 DST SLC6A6 GBE1 FNDC3A PITPNC1 SMYD3 TAS2R14 VMP1 STAT3 MMAB EGR1 NCOR2 PLOD2 PACS1 IGF2 MEIS2
PTPRK TIMP2 VEGFA ARIH1 NPAS2 HSP90AB1 MAGI2 ZNF638 ITPRID2 IRS1 SOX4 NR4A3 GOLGB1 PDE3A BPTF SNX14 LINGO2 PDE10A THBS1 CEMIP2 CAMK1D CHD9 ARID5B SRRM2 RPL4
MYO1E PTPRM ADGRB3 IGFBP3 DIAPH2 PDLIM5 BOD1L1 PRKG1 AGAP1 SIK2 ITGAV TMEM14B CD55 DCBLD2 GPC5 SDCCAG8 TBC1D22A USP9X DKK2 SBF2 ZFHX3 STK38L PDGFRB EXT1 KLF7
PLAT RIGI SUPT6H ZMIZ1 IGFBP5 INHBA CTNND1 PDE8A GLCCI1 SLC38A2 TFCP2 BCL2L13 RAD51B KCNT2 TIMP3 RALGAPA1 TLN1 BABAM2 JARID2 DHX40 PRKCE HOMER1 BNIP3L STAT1 ZFP36L1

Decreased expression (100):
- DDX1 (DEAD-box helicase 1)
- GAPDH (glyceraldehyde-3-phosphate dehydrogenase)
- NRG1 (neuregulin 1)
- HSP90B1 (heat shock protein 90 beta family member 1)
- HSPA5 (heat shock protein family A (Hsp70) member 5)
- VIM (vimentin)
- SOS1 (SOS Ras/Rac guanine nucleotide exchange factor 1)
- TRIB2 (tribbles pseudokinase 2)
- PTMA (prothymosin alpha)
- MAP1B (microtubule associated protein 1B)
- HSP90AA1 (heat shock protein 90 alpha family class A member 1)
- TOP2A (DNA topoisomerase II alpha)
- H3-3B (H3.3 histone B)
- PABPC1 (poly(A) binding protein cytoplasmic 1)
- FAM13A (family with sequence similarity 13 member A)
- CADM2 (cell adhesion molecule 2)
- P4HB (prolyl 4-hydroxylase subunit beta)
- HELZ (helicase with zinc finger)
- ACTG1 (actin gamma 1)
- CD36 (CD36 molecule (CD36 blood group))
- SLC8A1 (solute carrier family 8 member A1)
- GULP1 (GULP PTB domain containing engulfment adaptor 1)
- NAMPT (nicotinamide phosphoribosyltransferase)
- RPL38 (ribosomal protein L38)
- NME2 (NME/NM23 nucleoside diphosphate kinase 2)
- ARID4B (AT-rich interaction domain 4B)
- KPNB1 (karyopherin subunit beta 1)
- PRKDC (protein kinase, DNA-activated, catalytic subunit)
- SLC25A36 (solute carrier family 25 member 36)
- NUCKS1 (nuclear casein kinase and cyclin dependent kinase substrate 1)
- HIP1 (huntingtin interacting protein 1)
- PDIA3 (protein disulfide isomerase family A member 3)
- AHNAK (AHNAK nucleoprotein)
- RPL35A (ribosomal protein L35a)
- CSDE1 (cold shock domain containing E1)
- TPT1 (tumor protein, translationally-controlled 1)
- RPLP1 (ribosomal protein lateral stalk subunit P1)
- RPLP0 (ribosomal protein lateral stalk subunit P0)
- WDR45B (WD repeat domain 45B)
- HIF1A (hypoxia inducible factor 1 subunit alpha)
- RPL19 (ribosomal protein L19)
- BIRC6 (baculoviral IAP repeat containing 6)
- QKI (QKI, KH domain containing RNA binding)
- LPIN1 (lipin 1)
- ADGRG6 (adhesion G protein-coupled receptor G6)
- SCD (stearoyl-CoA desaturase)
- XPR1 (xenotropic and polytropic retrovirus receptor 1)
- COL3A1 (collagen type III alpha 1 chain)
- TAF1D (TATA-box binding protein associated factor, RNA polymerase I subunit D)
- RPS11 (ribosomal protein S11)
- RPS24 (ribosomal protein S24)
- CENPF (centromere protein F)
- RAB1A (RAB1A, member RAS oncogene family)
- GNB1 (G protein subunit beta 1)
- HSPD1 (heat shock protein family D (Hsp60) member 1)
- DTNA (dystrobrevin alpha)
- DDX5 (DEAD-box helicase 5)
- AKT3 (AKT serine/threonine kinase 3)
- COL1A1 (collagen type I alpha 1 chain)
- BMPR2 (bone morphogenetic protein receptor type 2)
- DDIT4 (DNA damage inducible transcript 4)
- UNC5C (unc-5 netrin receptor C)
- COL4A5 (collagen type IV alpha 5 chain)
- SMARCC1 (SWI/SNF related BAF chromatin remodeling complex subunit C1)
- IQGAP1 (IQ motif containing GTPase activating protein 1)
- COPA (coat protein complex I subunit alpha)
- GARS1 (glycyl-tRNA synthetase 1)
- MAP3K2 (mitogen-activated protein kinase kinase kinase 2)
- CDH2 (cadherin 2)
- CCND1 (cyclin D1)
- RHOBTB3 (Rho related BTB domain containing 3)
- NUFIP2 (nuclear FMR1 interacting protein 2)
- NALF1 (NALCN channel auxiliary factor 1)
- SPAG9 (sperm associated antigen 9)
- DLC1 (DLC1 Rho GTPase activating protein)
- ARL6IP1 (ARL6 interacting reticulophagy regulator 1)
- DHX9 (DExH-box helicase 9)
- MAP4K5 (mitogen-activated protein kinase kinase kinase kinase 5)
- RAD21 (RAD21 cohesin complex component)
- USP3 (ubiquitin specific peptidase 3)
- RPL32 (ribosomal protein L32)
- PCDH9 (protocadherin 9)
- UBC (ubiquitin C)
- CCDC47 (coiled-coil domain containing 47)
- NOP58 (NOP58 ribonucleoprotein)
- MAML2 (mastermind like transcriptional coactivator 2)
- RBPJ (recombination signal binding protein for immunoglobulin kappa J region)
- B3GALT1 (beta-1,3-galactosyltransferase 1)
- PHLDA1 (pleckstrin homology like domain family A member 1)
- CLINT1 (clathrin interactor 1)
- KDM3A (lysine demethylase 3A)
- ANXA2 (annexin A2)
- HMGB2 (high mobility group box 2)
- MXI1 (MAX interactor 1, dimerization protein)
- DDX17 (DEAD-box helicase 17)
- CUX1 (cut like homeobox 1)
- KMT2C (lysine methyltransferase 2C)
- NCOA7 (nuclear receptor coactivator 7)
- SRP14 (signal recognition particle 14)
- KLHL5 (kelch like family member 5)
